# CRCGN015_MCF10A_48H:O07

Organism: Homo sapiens
Source: Harmonizome dataset Carcinogenome Chemical Perturbation Carcinogenicity Signatures
Set type: small molecule perturbation
Association: gene-small molecule perturbation associations by differential expression of gene following small molecule perturbation
Measurement: gene expression by L1000 assay

indometacin 99.61 um perturbation at 48 h in MCF10A (Carcinogenome)

Increased expression (53):
PRR7, SMIM40, ANO10, UBQLN2, KDM5A, P4HA2, DNAJB2, SERPINE1, ABHD4, GPER1, DHRS7, LMTK1, HMGA2, SQSTM1, PPP4R1, RRAGC, TCN1, INTS6, MNT, CDPF1, STX1A, CALML5, GARS1, MACF1, ST6GALNAC2,
DUSP4, METRN, FHL2, ADGRG6, NUDT9, IFT88, MEX3C, SPATA2L, CARS1, STBD1, TIPARP, EPB41L4B, EFNA3, CASZ1, PYGB, EFL1, COL17A1, MTHFD2, GNG5, SLC3A2, DUSP8, ABCA12, KLHL21, ASNS, PKIG,
TBCB, PRELID3A, F12

Decreased expression (95):
S100A8, PPIC, PCNA, TCTA, CDK1, MAD2L1, CCNB2, CCNA2, NCAPD3, KIF11, ASPM, CDC20, ITGAE, COG7, ATP6V1D, TARBP1, POLR3K, GOLT1B, DTL, RECQL, LDHB, KIF18B, MELK, PLS1, LSM3,
PXMP4, KIF14, POLE2, BCCIP, DCK, CCNB1, STMN1, SMNDC1, COX16, EXO1, GPN3, CYCS, ASF1B, TTK, TIRAP, RRM2, ZWINT, NUP37, GINS1, GTF3C3, HEATR1, MTHFD1, VIM, UBE2C, KIF4A,
NUSAP1, DEPDC1, CDKN2C, TOP2A, KNTC1, GRAMD2B, YARS2, NEK2, ZNF692, GEMIN2, BIRC5, ITGB3BP, CKS1B, H2AX, RPA3, TROAP, CHAF1A, BLMH, SMIM41, NCAPG2, POLE, NDP, UQCRH, ORC6, HSPB2,
TRIP13, LILRB4, NEIL3, PSMA3, FEN1, HMMR, DACT1, KIF15, PGAP4, CTNNAL1, MCM6, VDAC3, RFC3, NID2, KIF20B, CISD1, DPY19L1, NOC3L, CENPU, DLGAP5
